# CRCGN014_HEPG2_24H:A13

Organism: Homo sapiens
Source: Harmonizome dataset Carcinogenome Chemical Perturbation Carcinogenicity Signatures
Set type: small molecule perturbation
Association: gene-small molecule perturbation associations by differential expression of gene following small molecule perturbation
Measurement: gene expression by L1000 assay

diethyltoluamide 39.6 um perturbation at 24 h in HEPG2 (Carcinogenome)

Increased expression (22):
- P4HTM (prolyl 4-hydroxylase, transmembrane)
- RPP38 (ribonuclease P/MRP subunit p38)
- INTS3 (integrator complex subunit 3)
- SKIC2 (SKI2 subunit of superkiller complex)
- LYN (LYN proto-oncogene, Src family tyrosine kinase)
- IDE (insulin degrading enzyme)
- NUDT9 (nudix hydrolase 9)
- PACSIN3 (protein kinase C and casein kinase substrate in neurons 3)
- EGF (epidermal growth factor)
- CCL2 (C-C motif chemokine ligand 2)
- LSR (lipolysis stimulated lipoprotein receptor)
- TBC1D31 (TBC1 domain family member 31)
- MAP7 (microtubule associated protein 7)
- DCUN1D4 (defective in cullin neddylation 1 domain containing 4)
- PFKL (phosphofructokinase, liver type)
- RRS1 (regulator of ribosome synthesis 1)
- PRR15L (proline rich 15 like)
- SATB1 (SATB homeobox 1)
- ADGRE5 (adhesion G protein-coupled receptor E5)
- ATP11B (ATPase phospholipid transporting 11B (putative))
- GSTZ1 (glutathione S-transferase zeta 1)
- MELK (maternal embryonic leucine zipper kinase)

Decreased expression (24):
ST6GALNAC2, SLC7A5, RPS4Y1, MRPS2, CD320, YTHDF1, HSPB1, HMGCS1, DNM1L, IARS2, RRP12, TM9SF3, RBM34, DERA, ATP6V1D, FGFR4, PKIG, LDHD, GNAS, ITGB1BP1, PCNA, TWF2, CHMP4B, GLOD4
